Gene list: BRD-A03926027_-666_A375_6.0_h_10.0_um
Species: Homo sapiens
Database: Harmonizome dataset LINCS L1000 CMAP Signatures of Differentially Expressed Genes for Small Molecules
Set type: small molecule perturbation
Association: gene-small molecule associations by differential expression of gene following small molecule perturbation
Measurement: gene expression by L1000 assay

Increased expression (24):
1060P11.3, ADM, AQP9, ENPP2, GJA1, HDHD5, HMOX1, HOPX, HPGD, MAOA, PAX5, PCNA, PLBD1, RGCC, RGS2, RNASE1, RNASE4, SCGB1D2, SLC16A3, SLC2A3, STAP1, TNNT1, VEGFA, ZNF395

Decreased expression (12):
- IL7R (interleukin 7 receptor)
- KIF14 (kinesin family member 14)
- WASHC4 (WASH complex subunit 4)
- FOSB (FosB proto-oncogene, AP-1 transcription factor subunit)
- GOLGA8A (golgin A8 family member A)
- TGFBR2 (transforming growth factor beta receptor 2)
- RFX5 (regulatory factor X5)
- SC5D (sterol-C5-desaturase)
- TIPARP (TCDD inducible poly(ADP-ribose) polymerase)
- MBNL1 (muscleblind like splicing regulator 1)
- SLC1A4 (solute carrier family 1 member 4)
- SFRP1 (secreted frizzled related protein 1)
